Organism: Homo sapiens
Source: Enrichr library LINCS L1000 Chem Pert
Set type: genes differentially expressed after treatment with a drug or compound
Resource: https://clue.io/

Up-regulated or higher (138):
CRYAB TSPAN7 TMEM45A FAM162A FOLR1 RRAD KLK12 MMP1 NUPR1 NRIP1 LDHB EGR1 DYRK3 CFB REG1A MINDY1 ZNF264 DOK5 SERPINF1 H1-2 SCG5 PPARD IL1RN MAGEA6 TFF1
CDK5R1 ZNF91 UCP2 MMP12 LOC283683 INAVA KLK10 PEG3 CCL20 CTSK LAGE3 MEF2C CALML4 MFAP5 RABGGTB HOPX UTP14A YTHDF1 MAFB LTB HDAC9 CXCL8 TICAM1 SNN HSPA6
SLC25A36 SERPINA5 RPL31 SELL RIOK3 VNN1 CELF2 PLA2G15 ACKR3 PODXL BIRC2 CPE LZTS3 RBP1 LGALS3 ACP5 ETS1 CTSS RPL28 HMOX1 HLA-DQB1 CHERP BHLHE41 SPINK2 SFRP4
S100A4 GPNMB PRKAR2B UQCRH ANKRD12 TFF3 SLC7A8 SOD2 GMFB LOC100505650 TFPI2 ATF3 CHI3L1 NOLC1 CTTN NR4A2 ECM1 RNF144A WDR45B ESR1 SST MMP3 WT1 IFI6 RRAGD
CALB1 AOC1 EPHX1 BHLHE40 ALDOC VTCN1 TENT5A TNNT1 FAM30A VEGFA IGF1 LYN PMAIP1 HLA-DQA1 NOX4 HILPDA SPON1 CLEC11A RNASET2 CLIC5 RNMT ICAM1 CTSB RALA PHACTR1
GADD45B OVGP1 MAP2K3 PABPC4 SNHG32 MXI1 SAT1 HSPA1A XIST SLC30A1 LY86 ENO2 MAGEA3

Down-regulated or lower (142):
- ADAM10 (ADAM metallopeptidase domain 10)
- ADGRG2 (adhesion G protein-coupled receptor G2)
- ADRB2 (adrenoceptor beta 2)
- AGTR1 (angiotensin II receptor type 1)
- AKR1B10 (aldo-keto reductase family 1 member B10)
- AKR1C1 (aldo-keto reductase family 1 member C1)
- AKR1C2 (aldo-keto reductase family 1 member C2)
- ALCAM (activated leukocyte cell adhesion molecule)
- ALDH3A1 (aldehyde dehydrogenase 3 family member A1)
- AMIGO2 (adhesion molecule with Ig like domain 2)
- AQP3 (aquaporin 3 (Gill blood group))
- ARHGEF12 (Rho guanine nucleotide exchange factor 12)
- ASF1A (anti-silencing function 1A histone chaperone)
- ASPM (assembly factor for spindle microtubules)
- ATF6 (activating transcription factor 6)
- ATP10D (ATPase phospholipid transporting 10D (putative))
- ATP1B1 (ATPase Na+/K+ transporting subunit beta 1)
- AURKA (aurora kinase A)
- AUTS2 (activator of transcription and developmental regulator AUTS2)
- B3GNT1
- BASP1 (brain abundant membrane attached signal protein 1)
- BRCA1 (BRCA1 DNA repair associated)
- C2CD5 (C2 calcium dependent domain containing 5)
- CASD1 (CAS1 domain sialic acid O acetyltransferase 1)
- CAV2 (caveolin 2)
- CAVIN2 (caveolae associated protein 2)
- CCNB1 (cyclin B1)
- CCNB2 (cyclin B2)
- CD59 (CD59 molecule (CD59 blood group))
- CEACAM6 (CEA cell adhesion molecule 6)
- CENPA (centromere protein A)
- CENPE (centromere protein E)
- DCLK1 (doublecortin like kinase 1)
- DDIT4 (DNA damage inducible transcript 4)
- DDX17 (DEAD-box helicase 17)
- DKK1 (dickkopf Wnt signaling pathway inhibitor 1)
- DLC1 (DLC1 Rho GTPase activating protein)
- DLGAP5 (DLG associated protein 5)
- DPYSL2 (dihydropyrimidinase like 2)
- DST (dystonin)
- DUSP1 (dual specificity phosphatase 1)
- DUSP6 (dual specificity phosphatase 6)
- EAPP (E2F associated phosphoprotein)
- EFEMP1 (EGF-like fibulin extracellular matrix protein 1)
- ERBIN (erbb2 interacting protein)
- FBN1 (fibrillin 1)
- FDFT1 (farnesyl-diphosphate farnesyltransferase 1)
- FMO5 (flavin containing dimethylaniline monoxygenase 5)
- FSTL1 (follistatin like 1)
- FZD2 (frizzled class receptor 2)
- FZD7 (frizzled class receptor 7)
- GABRP (gamma-aminobutyric acid type A receptor subunit pi)
- GALE (UDP-galactose-4-epimerase)
- GNE (glucosamine (UDP-N-acetyl)-2-epimerase/N-acetylmannosamine kinase)
- GPX2 (glutathione peroxidase 2)
- HMGB1 (high mobility group box 1)
- HMMR (hyaluronan mediated motility receptor)
- HOXB7 (homeobox B7)
- HOXC6 (homeobox C6)
- HPGD (15-hydroxyprostaglandin dehydrogenase)
- IGFBP4 (insulin like growth factor binding protein 4)
- IL1B (interleukin 1 beta)
- ITGA6 (integrin subunit alpha 6)
- ITPR2 (inositol 1,4,5-trisphosphate receptor type 2)
- JAM3 (junctional adhesion molecule 3)
- JCHAIN (joining chain of multimeric IgA and IgM)
- KIF11 (kinesin family member 11)
- KIF14 (kinesin family member 14)
- KIF20A (kinesin family member 20A)
- KIF23 (kinesin family member 23)
- KLHL9 (kelch like family member 9)
- KRT15 (keratin 15)
- KRT5 (keratin 5)
- LAMC1 (laminin subunit gamma 1)
- LBR (lamin B receptor)
- LDLR (low density lipoprotein receptor)
- LIMA1 (LIM domain and actin binding 1)
- LTF (lactotransferrin)
- MAP1B (microtubule associated protein 1B)
- MET (MET proto-oncogene, receptor tyrosine kinase)
- MGP (matrix Gla protein)
- MTUS1 (microtubule associated scaffold protein 1)
- NCAPG (non-SMC condensin I complex subunit G)
- NDC80 (NDC80 kinetochore complex component)
- NIBAN1 (niban apoptosis regulator 1)
- NMI (N-myc and STAT interactor)
- NNMT (nicotinamide N-methyltransferase)
- NRP1 (neuropilin 1)
- NUSAP1 (nucleolar and spindle associated protein 1)
- OAS1 (2'-5'-oligoadenylate synthetase 1)
- OSBPL8 (oxysterol binding protein like 8)
- PBX1 (PBX homeobox 1)
- PCM1 (pericentriolar material 1)
- PKP1 (plakophilin 1)
- PLAT (plasminogen activator, tissue type)
- PLK1 (polo like kinase 1)
- PLPP1 (phospholipid phosphatase 1)
- PPP1CA (protein phosphatase 1 catalytic subunit alpha)
- PPP3CA (protein phosphatase 3 catalytic subunit alpha)
- PRKCA (protein kinase C alpha)
- PRSS23 (serine protease 23)
- PTPN13 (protein tyrosine phosphatase non-receptor type 13)
- PTPRK (protein tyrosine phosphatase receptor type K)
- PXDN (peroxidasin)
- RACGAP1 (Rac GTPase activating protein 1)
- RASA1 (RAS p21 protein activator 1)
- RBPMS (RNA binding protein, mRNA processing factor)
- RDX (radixin)
- REXO2 (RNA exonuclease 2)
- RHOV (ras homolog family member V)
- RIN2 (Ras and Rab interactor 2)
- RRM2 (ribonucleotide reductase regulatory subunit M2)
- S100P (S100 calcium binding protein P)
- SAP30 (Sin3A associated protein 30)
- SIX2 (SIX homeobox 2)
- SLC1A1 (solute carrier family 1 member 1)
- SLC38A2 (solute carrier family 38 member 2)
- SMC4 (structural maintenance of chromosomes 4)
- SORBS2 (sorbin and SH3 domain containing 2)
- SPC25 (SPC25 component of NDC80 kinetochore complex)
- SPTSSA (serine palmitoyltransferase small subunit A)
- STOM (stomatin)
- SYNM (synemin)
- TBC1D8 (TBC1 domain family member 8)
- TBL1X (transducin beta like 1 X-linked)
- TESC (tescalcin)
- TGFBR2 (transforming growth factor beta receptor 2)
- TIMM8B (translocase of inner mitochondrial membrane 8 homolog B)
- TLE4 (TLE family member 4, transcriptional corepressor)
- TMEM50A (transmembrane protein 50A)
- TMPO (thymopoietin)
- TMX4 (thioredoxin related transmembrane protein 4)
- TOP2A (DNA topoisomerase II alpha)
- TPM1 (tropomyosin 1)
- TRIM29 (tripartite motif containing 29)
- TTK (TTK protein kinase)
- TUBA1A (tubulin alpha 1a)
- TUBB4B (tubulin beta 4B class IVb)
- TXNIP (thioredoxin interacting protein)
- VCAN (versican)
- WNT5A (Wnt family member 5A)
- ZBTB16 (zinc finger and BTB domain containing 16)

Gene list: LJP006 HME1 24H-THZ-2-98-01-10
